# LJP006 HT29 24H-PD-0325901-0.37

Organism: Homo sapiens
Source: Enrichr library LINCS L1000 Chem Pert
Set type: genes differentially expressed after treatment with a drug or compound
Resource: https://clue.io/

Up-regulated or higher (137):
BEX4 BAZ2B CALCOCO1 ACVR1B ADD3 GOLGA8H GRN PCK1 IDS TPP1 MME HSPB1 CELF2 WFDC2 AKR1C3 CX3CL1 S100A14 TMT1A HADHA ABAT ALDH1A1 RABGAP1L CD24 NRIP1 MAOA
MVP FAM13B AAMDC FTH1 MB SLPI SLC67A1 SQSTM1 MAP7 IFI27 FOXO4 KRT7 PIK3C2B NR1D2 HMOX1 RB1CC1 CES2 ANKRD36B VAT1 PIK3R1 FCGBP DDIT4 CASP7 OGDHL ANK3
AKR1C2 SPINT1 TUBA1A KRT19 QPRT SELENBP1 DNAJB2 IDH1 F11R CCNG2 ALDOB SI NPC2 SCNN1A TACSTD2 GSDMB F13A1 SULT1A1 CDH1 CAMK2N1 ZNF91 SOX4 HPGD TNFSF10 AMACR
WIPI1 FUCA1 ERBB2 AOC1 SULT1A2 CFB ATP9A UCP2 NUPR1 SAT1 LCN2 SNX2 DECR1 SELENOP ALDH5A1 CEACAM6 CFD AKR1C1 SESN1 TSC22D3 FOXO3 EFNA1 PDCD4 RSRP1 PRR13
ACKR3 VAMP8 KLHL24 VDAC1 VWA5A BDH2 DAPK1 PINK1 PIK3R3 WDTC1 OS9 NBPF10 STXBP2 PRSS8 BEX1 PBXIP1 MAGED2 MXI1 SEL1L3 MGST3 TOX DHX40 SIDT2 ATP6V0E1 ERBB3
SPINT2 CEBPA CREBL2 ELF1 NEAT1 VPS13B ELF3 YPEL5 ISG15 BNIP3L ADH1C PIK3IP1

Down-regulated or lower (125):
ABCE1, ASNS, BCAT1, BIRC5, BOP1, C1QBP, C7, CCL4, CCN1, CCNA2, CCNE2, CCNF, CD200, CD320, CDC20, CDC25A, CDC6, CDK1, CENPU, CHEK2, CPE, CSE1L, CTNNAL1, CTPS1, DDX21,
DPH2, DTL, DUSP6, EGR2, EGR3, EIF1AX, EIF4E, ELOVL6, EMP1, EZH2, FABP5, FEN1, FOSL1, GAL, GBP1, GEM, GINS2, GINS3, GNG11, GZMK, H2AX, HAT1, HMGB2, HOPX, HPRT1,
HSPA8, HSPD1, IER3, IFI16, INPP1, ITGB1BP1, ITGB5, LBR, LDHB, LMNB1, LMNB2, MAD2L1, MAK16, MCM10, MCM4, MCM5, MCM6, MELK, MKI67, MRPL12, MRTO4, MYBL1, MYC, MYLK, NCAPD3,
NCAPG2, NME1, NOLC1, NOP16, NOP56, ODC1, P2RX5, P3H2, PAICS, PCLAF, PCNA, PDSS1, PHLDA1, PHLDA2, PLK1, PNP, POLD2, POLE2, POLR1G, PPAT, PRF1, PTGS2, PUM3, PYCR1, RAN,
RANBP1, RFC3, RGS5, RRM2, SERPINE2, SFRP1, SLC43A3, SLC7A5, SNRNP25, SNRPB, SPARC, SRM, STUB1, SUV39H1, TCL1A, TK1, TM4SF1, TMEM158, TMPO, TPX2, TRIP13, TYMS, UBE2C, UBE2S, UPP1
